Gene list: BD-69-GX17_10uM
Species: Homo sapiens
Database: Harmonizome dataset NIBR DRUG-seq U2OS MoA Box Gene Expression Profiles
Description: Dose=10uM, 5-Iodotubercidin, Adenosine kinase inhibitor targeting ADK, AK1, AK2, AK4, AK5, AK3, AK7, AK8, AK6 (Novartis, 97297)
Link: https://pubchem.ncbi.nlm.nih.gov/compound/97297
Set type: drug perturbation
Association: gene-drug perturbation associations by differential expression of gene following drug perturbation
Measurement: gene expression by RNA-seq

Increased expression (635):
RPLP1, TMSB10, RPL12, EGR4, ID1, RPS21, TUBA1B, RPLP2, RPLP0, RPS12, TIMP1, SERF2, GNAS, RPS2, TAGLN, NME1-NME2, RPS20, PFN1, OAZ1, ELOB, RPS11, RPS19, S100A6, NBEAL1, MZT2B,
TMA7, ID3, FTL, RNASEH2A, PPP1R14B, OST4, IER3, COTL1, C19orf33, UBA52, GSTP1, RPL35, FTH1, SH3BGRL3, COX6B1, POTEF, PHLDA2, S100A10, SELENOW, PPDPF, RPL38, UQCRQ, CHCHD2, RPSA, CD63,
YBX1, MYL12B, MT2A, GPX4, ARC, COX8A, PRDX1, UBL5, GADD45B, P4HB, IRAK1, RPL36, COX6A1, ATP5MF, MZT2A, CTSB, GAPDH, TAGLN2, MDK, PSMD2, GPX1, HCFC1R1, HLA-B, PGK1, GUK1,
FAU, ATOX1, NENF, NDUFB2, PPIB, FKBP1A, SFTPA2, ANXA2, COX4I1, CAPNS1, HBA2, SLC25A39, POLR2L, TSPO, S100A2, NDUFAF8, MYL9, VIM, PDIA6, ENO1, CLU, FOSB, LY6E, RPL27, HBA1,
TMED9, ARPC1B, RPS24, RPS29, TYMS, PSMB4, RPL27A, CST3, AP2M1, APRT, TMBIM6, NPC2, CSDE1, CALR, RPL22, LSM4, CD81, TAF10, TRMT112, PAGE2B, RPL9, ATP5F1E, CYB5R3, PIGT, UQCR11,
TGM2, EIF3C, TLE5, DRAP1, TPM2, SPARC, PEA15, RPS28, FOS, COX6C, SSR4, C12orf57, LMAN2, BCL7C, TPI1, BLOC1S1, UQCR10, RPS10, OCIAD2, SELENOH, DBI, BRK1, TXNL4A, RPL41, BIRC5,
PRDX5, ROMO1, CD151, DISP3, LARP6, UQCRH, XAGE1A, COX7A2, RHOA, TMEM147, HLA-C, ERP29, NUTF2, CSKMT, PFDN5, FLNA, EIF4G2, CCNI, RPS27A, RANBP1, MDH2, CAVIN1, CALM3, AHCY, LGALS1,
ARPC4-TTLL3, COL4A2, RHOB, QSOX1, NEDD8, RPL32, SRMS, ATP5MG, CIAO2B, S100A11, BUD23, DDOST, B2M, ATP5PF, TK1, MGST3, DNPEP, GNAI2, BEST1, PRELID1, AKR1B1, NDUFB9, MTCH1, RPL31, FXYD5,
TMED10, CDC42, CSTB, SERPINE1, RPN1, EMC10, ZFP36, NDUFA3, ANXA5, RPS15, ITGB5, TBCB, COXFA4, TFDP1, CTSC, DUSP2, TOMM7, NT5DC2, LAMP1, BOLA3, KDELR2, SELENOM, TMSB4X, IER2, KRT81,
FSTL1, CSF3, SUMO2, ARPC2, DMKN, BEX2, SNF8, CDK4, PEBP1, PABPC1, NDUFA2, SRP14, MMP3, APLP2, FAM43A, CDKN1C, PRDX4, IER5L, NME4, S100A9, PHPT1, B4GALT2, TMEM106C, NDUFB11, DGUOK,
ATP5F1B, PCBD1, HSP90AA1, TXNDC5, IRF2BP2, HNRNPUL1, TMED4, ACTG1, COX5A, PARK7, HRNR, MRPL33, MYDGF, PSMB3, CRTAP, CD59, LIMK2, PPT1, RRAD, CCN2, SDC4, GPC1, LOC112694756, C11orf96, PPP3CA,
SNRPD2, APH1A, RPN2, DCXR, GRN, CSRP1, CD99, TUFM, HINT1, ATRAID, CXCL3, NDUFA7, RPL36A-HNRNPH2, C12orf75, HDLBP, KRTAP2-3, BCAP31, VEGFB, POLR2I, C1QL1, DDTL, CAPZB, PDIA3, SDC1, TADA3,
HMGA1, TMEM54, HSBP1, MGAT4B, FZD8, PYCR1, TMED3, CIB2, THY1, RPL3, PTPRF, POLR2G, LSM5, NDUFS5, EDARADD, EGR1, ACTN4, IPO4, PLOD1, RPL30, XRCC6, TMEM219, GPAA1, COMT, COX5B,
NDUFAF3, SOD1, ARPC1A, CYB5A, PABPC4, BANF1, HLA-A, COLGALT1, RAN, EI24, ABHD15, MYL6, NDUFB8, PTMS, ITGA3, TOMM5, ATRX, TMEM182, VGF, ADM, SLC2A4RG, LSM7, ECHS1, RBM3, EVA1A,
C5orf46, TXN2, MPRIP, RPL8, COX7A2L, FN1, FLII, CFH, VOPP1, FAAP20, LDHB, CTSA, PEPD, KIFC3, PIM3, CDK2AP1, BSG, JUND, PKM, RPS17, CSAG3, CYCS, PRDX2, ZDHHC2, VAT1,
ADRB2, NDUFA11, IFITM3, TRAPPC2L, COMMD6, ETFA, SSR2, RAD23A, SMDT1, EIF5AL1, PSME2, CAPN2, DKK3, MSN, IDS, JMJD8, RPS5, COX7C, CERS2, ITM2B, RNASEK, RPL39, HNRNPC, IGFBP6, RPS3A,
SVIP, LINC02762, FBLN1, ESM1, NME1, PPP2R1A, SKP1, PRDX3, GTF2A2, TUSC3, COPS9, MLEC, STMP1, NCS1, PPIA, RNF7, LAPTM4B, ATP5ME, RSL24D1, PGRMC1, FUOM, ABHD14B, GM2A, CALU, HYOU1,
IGFBP7, ADIPOR1, PCBP2, RFLNB, ACTN1, TINAGL1, SAMD4B, MAZ, OSTC, VTI1B, WSB2, CAV1, ATP5MC1, GGH, UQCRC1, KCNJ3, VCX2, CD9, APMAP, SPCS3, SCARA3, CETN2, PXMP2, MBOAT7, PRMT1,
TGFB1, PLOD3, UBB, ERGIC3, SOCS3, TKT, HNRNPA2B1, LGALS3BP, CNIH1, SLC39A1, TXNDC17, PCLO, GLTP, PSMA7, NR1H4, NDN, SPOCD1, PXDN, NDUFB7, POMGNT1, GNPDA1, SLC75A1, TM7SF3, TMEM123, CANX,
C1orf122, PNPO, FRG2C, TMED5, PRAF2, ZNF224, MYL6B, IER3IP1, TPGS2, GTF3A, CTTN, MCRIP1, ANXA1, METRN, RUVBL1, S100A13, CSNK2B, TEX261, ANAPC16, NDUFAB1, NOMO2, TUSC2, RTN4, NDUFA1, PDIA4,
PTTG1IP, RCAN2, TOMM34, ACADVL, MAPK10, HDGF, POLR2E, FKBP3, OSTM1, NDUFA13, SCARB1, RPL37, CATSPERG, TRAPPC1, AHCYL1, EIF3I, HMGN2, PDCD5, CRTAC1, COL17A1, CTNNA1, TMEM9, PCSK1N, CLEC11A, COL4A1,
JTB, SRPX, TFRC, WDR1, PRKAR1A, SEC61B, NAA38, GHITM, MFAP5, RPS27, POTEJ, RNF103-CHMP3, MRPL52, CUTA, PAGE2, ENSA, DEF8, CMPK1, CNPY2, HPRT1, ANKH, SOAT1, RTL5, TGOLN2, UNCX,
ASPH, DGCR6L, TMEM98, APEH, CTBS, COPZ1, TAPBP, MFGE8, EFHD2, NDUFC2-KCTD14, RNPEP, TSPAN4, ATP5PD, CIZ1, SNRPC, VSTM1, HEXA, YBX3, TMX2, SNRPF, EFEMP2, C22orf39, CAP1, PARVA, MMP9,
CHAMP1, KCNMA1, FRG2, CALB2, MICOS10, SERPINE2, FAM20B, C8orf33, NDUFB1, ICMT, SARAF, PORCN, CYFIP1, THBS1, TIMP2, SDF4, MCFD2, CKS1B, ATP6V1F, RND1, ATP6AP1, COX17, SAE1, KISS1, GLO1,
CREG1, RNASEH2C, PCOLCE, TNNC1, DNASE1L1, SPCS1, NELFCD, MDH1, NBDY, UBE2D4, CYTL1, BAG6, STT3A, LRP10, NDUFS6, CPSF1, RPL37A, PTPRN, CCDC124, SH3BGRL2, CALM1, RBP4, YWHAB, PTN, TMEM230,
NRGN, SUMF2, CMTM6, KDELR1, PRKCA, PSME1, HIKESHI, ETHE1, SEC61G, GNB2

Decreased expression (2058):
MRPL14 UBE2C DNAJA1 BOK NNMT JPT1 DHRS2 KEAP1 PHLDA3 POP7 TRIP6 ZNF593 MRPL36 APEX1 CDC20 BCAR1 UBXN1 PUF60 PRCC NOP53 UBC METRNL GTF3C5 CCNB2 SNRPB
C19orf81 LSM10 RTCB RPL18 SCYL1 SAFB CCNB1 MAP7D1 KPNA2 KRT10 PRAME SPPL2A HSPA1A ATG101 MARCKSL1 MRPL12 EIF2S1 GNG5 DNAJC9 XPO1 SRSF7 REXO2 HSPA8 CDCA4 TRAPPC3
KRT18 SLC2A1 NSUN5 TRAF4 RPL34 TRIB3 RPL36AL IP6K1 SAP130 CSE1L UCK2 RSL1D1 SRSF1 TAF11 FHL2 DNAJB12 HDGFL2 TACC3 SDHAF1 CNOT9 ABCF3 ZNF581 PSMG2 TUBB4B INTS5
CCDC102A ADRM1 POLR2D OSER1 MALSU1 TXNL4B GNB1L CDT1 PLK1 USP22 TFIP11 SCO2 SRSF3 NXF1 FBL MCM3 MRPS18B DNAJB1 YDJC PQBP1 BMP4 RNF220 MED6 SNRNP70 DNTTIP1
PAF1 RHOG MAPKAPK2 CDC34 AAR2 HIF1AN AURKA POLRMT RNPS1 SNRPA PTCD1 STX5 CENPF MRPS9 MRPS2 UBE2J2 IL18 CHD4 DYNLL2 CCNE1 GGA1 RRP1B RAB1A THAP7 SMARCB1
MYEOV MID1IP1 DDX56 PARP2 PMEPA1 SDHAF2 CKS2 TRIM27 TSPAN5 TRIM16 UBTF INO80E PMM1 BRMS1L NR2F6 BIN3 ZMYND19 MAP1S CDC42EP4 NAGK TEX264 SLC39A3 CYREN KIFC1 FZD2
EEF1AKMT4 CYBC1 AURKB MRPS34 PHF5A EXOSC4 RNF26 RELA ARPC5L WDR74 RHOF TNFRSF1A PSRC1 SS18L2 CDCA3 PSMD3 CDCA5 CANT1 PSMG3 RPL23 CCDC137 MRPL58 NUDC HNRNPF TMEM115
ANP32A OGFR POLA2 GRWD1 MRPL9 RBM5 TPRA1 PROSER2 CTDSPL DOK1 C14orf119 ELFN1 UBE2I TNFRSF12A CDK11A MEPCE SNW1 STARD7 LSM14B MRM2 KAT8 NSFL1C BLCAP POLR1E FDFT1
SLC35A4 SAC3D1 MKI67 SAP30BP RPUSD3 OVCA2 NTMT1 DCTPP1 INTS9 ARHGEF39 IGBP1 SETD1A DCAF7 CHERP PITPNB POLDIP3 PRKRIP1 CDK2AP2 SLC52A2 RPL15 CHMP6 CCAR2 PGRMC2 ATF4 SDF2L1
PLEKHG3 MISP SMIM12 E4F1 CSK XBP1 PREB SF3A1 SYNPO ITM2C RBM38 UQCRFS1 ZYX MIURF DNAJC5 RPL7A RPP25L JUN CARHSP1 TRMU MSRB1 CSDC2 SLC20A1 SRI LDHA
NCBP2AS2 TIMM10B TIPE1 COMMD5 CCDC12 ELOVL5 RRP36 MRFAP1 CCNF SLBP FASTKD4 DVL1 HBP1 DYNC1LI1 POLR1D EIF6 WDR3 RASSF7 ILKAP CALM2 WDR33 APOLD1 FADD GSDMD TMEM11
MOV10 GPANK1 MRPL18 GRSF1 PCIF1 KIF2C NUDT2 ZNFX1 PI4K2A ZNF787 BAK1 VAPA UBE2Z SMG9 HSPBP1 ARFGAP2 ZNF609 FANCA TRAPPC4 CBR1 MRPL57 SNAPC2 DPF2 PDLIM4 NOSIP
HMGB2 MAGEA1 MELK RNF40 SLC25A19 TARDBP IST1 MRPL10 LCMT1 OXLD1 CTDSP1 MED8 RANBP3 TNRC18 MT1E MRPS18A MTFP1 PPM1G EHD2 RCC1 AFG3L2 PRMT2IP ORAI1 ARFGAP1 NINJ1
PCBP1 PCNA MEIS3 LZTS2 TEX10 PDXK MRPL44 GIT1 C1orf198 NUP98 THAP4 APEX2 ALDH1B1 MRPL41 HDAC7 ELP5 CDC6 MRPL15 PPP1R9B GPRC5A FBXL15 IPO13 SREBF1 DMAP1 HJURP
HNRNPDL TIMM22 TRAIP CIAO1 CSNK2A2 FOXK2 DLGAP4 MPLKIP TSSC4 SPSB2 ARL4C POC1A NOL12 MAVS CTDP1 ZNRD2 ERVK3-1 TXLNA SERP1 SLC38A2 AIMP2 POLR2H ZFPL1 EIF4A3 TMEM37
RBM8A TXNL1 SLC5A6 DENR MED10 VGLL4 BUB1B JMJD6 HNRNPD TNFAIP1 MRPL16 DYNLL1 CARD10 GSK3A KCTD15 TOP3B SPSB3 ISCA2 TRPC4AP TPST1 RARA BYSL MRPL49 MRPS26 DTYMK
POLR3D ERH BAZ1B MRPL55 SF1 CSNK1D OXA1L GTF3C1 WAC CLTA HMBS GEMIN4 EGLN2 TBC1D22A KCNN4 ZNF749 GFER SLC25A15 MRPL30 RRM2 SOX12 MRPS17 NOL7 MRFAP1L1 AXIN1
CHST10 TACO1 FARSA EFNA4 TRIP10 UQCC3 E2F4 TRA2B PHF23 ABT1 MVK FAM32A RABIF ALKBH4 KCTD14 RNF216 PIP4P1 RXRB TRMT2A NUBP2 FEN1 PHKG2 UBE2K MRPS5 RBM42
RANGAP1 EIF4B ANKRD52 UBIAD1 POLR1A PAFAH1B1 POM121 RAB35 EXT1 KIF22 CDC25B SDSL RBIS EXOSC2 YTHDF1 ACIN1 TSC22D4 DDX23 EXOSC6 NLGN2 JMJD4 UBE2T USP25 PINX1 USP36
BRD2 CDC42SE1 FDX2 CSRNP1 PRPF4 MRPL34 NDST1 CCNA2 MED22 DOLPP1 HACL2 PPIF PJA1 ADNP TRIR RITA1 CTIF DAXX MFAP1 KRT75 SIPA1 PRKD2 CEP89 NLE1 MXD3
RP9 MRPL17 RAB11A NIT1 MON1B KIF23 SNRPA1 CEBPG PES1 TULP3 C1orf216 ZNF384 ATG4D SAFB2 SEC22C TIMM23 GID8 GET4 YIPF5 TEAD4 WDR82 NLRP2B CDCA2 SCAMP2 CDKN2C
PLCXD1 CXXC1 RPRD2 FRMD8 LYPLA2 CYTH1 CTU1 SDHA PLK3 RTF1 NACC2 EIF2B4 NPM3 SIN3A THAP11 OPA3 ZBTB45 NDUFS2 SURF6 LRRC42 NTHL1 FANCE COMMD7 RAB10 WDR46
DTX2 DDX27 EIF4E2 CDK5RAP1 MED19 TNNT2 MDFI FAM110A TMEM223 IMP4 SIRT7 THEM6 TNRC6B HMCES NPLOC4 SRP68 POLR3H SRRD NF2 ASB1 VPS25 CCM2 RFC4 SNX21 COLEC12
HAUS8 CENPO CHAF1A GTPBP2 SPATA2 DLGAP5 GOLGB1 PRR5 PPP2R5D UTP18 HMGXB4 ACD TBC1D10A MAGEF1 MAP2K3 STIP1 FOXJ2 MADD INTS14 ZDHHC18 INTS4 SUV39H1 NOP2 DDB2 FTSJ3
DCTN5 ZNF316 CCDC32 CDV3 NPIPB5 ZBTB5 RBM12 NME6 RNF24 PMPCA CDCA8 TIMM9 SLC26A6 MAX CRKL ABCF1 TMEM248 HMGCS1 APBA3 ANAPC7 RAB11FIP5 SYF2 ZBTB17 ZNF410 MRPL46
ZC3H11A AMOTL1 THOC6 DAPK3 ARFRP1 SAT2 LRRC47 ALKBH2 CCDC97 ASPHD2 RAB32 UBAP1 BCL7B PLK2 GGA3 SCRN2 ZSCAN2 SAV1 ARF1 XRCC1 JOSD1 HSD17B4 MYPOP SNX8 CTU2
RPL13A PIAS4 NXT1 CXXC5 CASP3 MKS1 HNRNPA0 KANK2 PIGBOS1 MRPL20 LUC7L PPAN-P2RY11 FANCC MCRS1 ZCCHC3 C15orf61 MIEF2 IGF1R TBL3 AVPI1 NFKB2 AP5B1 UMPS CD2BP2 MTMR14
UBALD2 MRPS23 CYTH3 CRK SMURF2 BAIAP2 TPX2 MGME1 RAB34 PNMA1 EIF1AD TOMM70 APTX RNF31 NUP85 LRRC59 RBM23 PELO TBC1D14 MEX3A GPKOW PUM1 METTL1 EXOSC10 GEMIN7
SETD5 AATF SCAND1 KIF20A ZNF579 TEF HMOX2 RAB5IF FBXO44 CPTP WDR18 FLYWCH1 PSMC2 DBN1 L3MBTL2 RACK1 PHETA2 DGCR8 STK32C SON MUL1 NOP16 PXDC1 TRIM26 FZR1
SHB ACOT1 DCUN1D5 PSME4 CHMP7 S100PBP VDAC2 BMS1 TBC1D25 TREX1 TTF2 SPEG CCDC9B TOE1 DUS2 PPP1R26 TARBP2 C4orf46 UBE2O PRAG1 PPFIA1 NR1H2 IRF3 RPS14 LPCAT1
MED12 RNASE3 LMCD1 AURKAIP1 SMTN ARMC7 BCS1L RBM10 IKBKG EPHA2 HGH1 UBN1 KRI1 FANCG R3HCC1 N4BP1 IMPDH1 MRPL40 RING1 PEX16 SPAG5 PHAX CAPRIN1 KAT5 EZR
VPS37C COL16A1 TIMM44 GPAT4 TANK SNUPN EXOC3 SYS1 VPS29 RPS16 SNX11 INAFM1 SERTAD1 PIAS1 PAFAH1B2 SERTAD3 DCP1B TRABD RAP2B TELO2 GAR1 KATNB1 SF3B5 SAMM50 RTN4R
MAPK1IP1L PNMA6A PYGO2 ACKR3 FOXP4 GTF3C4 BBC3 RBCK1 RPL19 KCTD2 EMC6 GORASP2 SLC19A1 POLR2B MOB2 EPHB3 NELFA DDX17 DNAJA2 ARL8A MPV17L2 JAGN1 TSEN54 COQ9 HIRIP3
RNMT PKNOX1 NASP SHARPIN NUDT22 EMG1 CSTF1 RGS3 NR2C2AP RPL39L UBE2D3 PISD MAD2L1BP BRD8 DDIT4 PEX14 ADGRE5 NT5C2 ASB6 SMIM29 OTUB1 DRC4 SETD2 DUSP7 ARMC6
TIAM2 ISG20L2 JADE1 AEN MRPS11 ARHGEF18 LSM6 TWNK AHNAK2 FAM53C XPO6 SEPTIN9 MPST CKAP5 EDN2 TRAPPC12 TSC22D1 HDDC3 C12orf43 SACK1G SND1 USP7 POLD4 CINP MLXIPL
POLR3A CYB561D2 PPP2R2A ELOF1 TMEM127 WBP1L FAM168A SUB1 RPP21 GNAZ RBM14-RBM4 SKI YIF1A SPHK1 PATZ1 VTA1 TMEM205 NAT14 HERPUD1 MAF1 AREL1 DNAJC30 MRTFA ARF6 ELOVL1
PPP6R1 DHX38 ESPL1 U2SURP PLEKHJ1 BAIAP2L1 STK11 SELENOO CHMP1A PRC1 PSMD1 GOLT1A SNAPC4 DHX37 MAP3K14 DDX11 KDM5A ST20-MTHFS G3BP2 PRPSAP1 PHLDB2 COA3 STAU1 INO80B CDPF1
HSPA14 PPID SMC4 SPATA33 GLI2 RNASE7 RAD54L2 CCNJL KLHL25 NSMCE3 CABIN1 TGIF1 KLC4 TLNRD1 ZNF207 MMS19 YLPM1 NAB2 CERS4 ARVCF DNAJC11 DVL2 PLEKHO2 NUP214 UPP1
ZNF768 CENPM TXNDC11 ZNHIT3 KNSTRN CENPA GNB5 RAB11FIP1 DDX5 FAM50A MIIP EID2 SEPHS2 CIAPIN1 CGGBP1 DKC1 PPP4C SQSTM1 RETREG3 AIMP1 CDK10 PICK1 PPIL2 SRXN1 CUL4A
MRPL13 CATSPER1 PACSIN2 TNIP1 PRRC2A SNX2 PKMYT1 RAB40C RPS15A PTBP1 TJAP1 ZNF574 ELP3 COMMD3 ALKBH3 TBC1D10B IRGQ PER1 SYNJ2BP MAFG TBCC TTLL12 SEMA4C ALDH3A2 FLYWCH2
BRD3 COG8 PDRG1 NPPC AIFM2 RAB8B RAD51 C5orf24 C6orf136 PHF20 MED15 ARID1A SYT17 EDC3 DDX54 TMEM177 SUGP2 NR1D1 RAP1B RBBP5 TMUB2 ZMAT5 PDE4A ZC3H3 ISOC2
SRRM2 C11orf68 SSNA1 NCAPH ZNF48 NKAPD1 SNRPE DERPC RRP7A SFPQ NCOA5 EIF1 WNT6 VMA12 CENPB LRRC14 CACFD1 CHURC1-FNTB BCL2L1 VANGL1 TRA2A ZFP36L2 PELP1 HNRNPUL2 ABL1
IRS1 PLEKHG2 GEMIN6 SLC35C1 AKIRIN1 C1orf56 PAQR4 PCK2 SRSF5 TMEM18 BRIX1 SRSF2 ZNF395 RAB21 RAB7A AAMP EED PSMA5 FAAP100 MRGBP YJU2 UQCC2 GTPBP3 RBM15B MLF2
PDCD10 ASAP1 TMUB1 LAMTOR4 GDI2 TFAM STX18 HPS4 SOX4 YEATS2 TMEM214 RASGRF1 TTI1 TAF7 PET117 PLXNA1 REXO4 ADCK2 ZDHHC24 FBXO5 ASPSCR1 LIN9 ESCO2 DDAH2 DAB2IP
BNIP1 DUSP11 TCF15 GINS2 EMILIN2 CHTOP TTC1 C1orf174 SMAD3 MOGS CDC42EP1 KLHDC8B ROGDI UBE2R2 ZCCHC24 PHRF1 ZNF404 TTPAL ERBB2 METTL4 UBAP2L NCAPD2 UQCC1 MED16 TP53RK
ADORA1 CCDC85B SLC25A25 C1QTNF2 IP6K2 ORC4 EIF5B NFYC SYNGR3 CTNND1 SLC12A7 PDLIM7 TCEAL4 PLEKHO1 TENT5B NLRX1 ARRB1 SLC25A17 VDAC3 CDC42EP2 SLAIN2 VPS33B DAB2 MVD PPP1R10
TAF15 MORC2 ABL2 DLST DNM2 METAP2 EIF3J PRKAB1 PPCDC WDR26 ANKLE2 LPIN1 CLDN4 SLC10A3 ZNF76 WASHC2A ZFP64 TUSC1 YWHAG PSPC1 GATAD2B PLEKHF1 POGK TICRR DGKD
CSTF3 TMEM185B HELZ CASKIN2 OSBPL5 TSPYL5 SMNDC1 GPBP1 MRM3 FOSL2 CCDC50 PDF VAPB GBA2 IFFO2 UBL4A KLHDC3 MAST3 SPATC1L RNF34 ENDOV PPME1 SFSWAP ZNF740 PHGDH
TBKBP1 AGFG1 PHLDB1 EEFSEC PANK4 KIF11 MMADHC GLIS2 CHD8 USP19 MYD88 MAP3K6 DCAF16 CCNO RBMX SH3D19 WDR24 TCF19 LYPD1 FAM120B PIAS3 SCHIP1 PUM2 FAM120C EHMT1
TTF1 AKAP8 CCHCR1 DNAJB5 UBR5 TOMM20 NIFK ADNP2 SARS2 TMEM53 IMPA2 DCLRE1B TGFBI EIF2S2 TMEM97 NFRKB RFC5 PPP1R8 FAM91A1 MORF4L2 RHNO1 ATMIN WRAP73 AP4M1 KNOP1
ESS2 STK24 MAGEA6 SNRPG EXOSC7 SRP54 RPS7 TPM1 CAPN10 MCM6 ZNF622 GNL3 AIFM1 PRXL2B KLHL12 BRF1 EIF1B SKA1 CNOT11 TINF2 WAPL ZW10 LDLRAP1 ELAC2 TCF7L1
ARMCX3 FAM219B CUL7 SENP2 PLCD1 TTC31 SIX5 CPSF4 NAT9 LBHD1 EXOSC3 RPL5 USP1 ELP6 DHODH ETF1 GPATCH4 FAAP24 ZNF90 ARHGEF11 MED4 MCL1 ATXN7L3B ZNF74 PSMG4
RAB5B NADSYN1 MANBAL UNC13D HMGN4 PTRH2 PGLS PPP1R13L SIAH2 SPATA2L KRT80 CLTC TOR1AIP2 ACOT9 LRSAM1 HMOX1 PRPF6 ZNF346 DIDO1 UACA MAD1L1 TLK2 DNAJB2 PPM1A KIF5B
TPTEP2-CSNK1E SPSB1 GLRX MARK4 FAM168B VKORC1L1 CDAN1 LEMD2 SLC20A2 LUZP1 USP24 SRSF6 FOXS1 ARHGEF17 UBXN2A PRR5L IVNS1ABP LUC7L3 GUCD1 TIMM50 XPC MOB3A RAD54L DHX16 RNF114
POLL DERL2 SRP19 HRCT1 DOK4 NCKIPSD TLE3 MSTO1 ARFIP2 MAPK8IP1 TERF2 SYNGR2 DYSF TM2D2 AURKC ADIPOR2 MLLT11 TMEM222 NOL9 DAGLB BTF3L4 COQ5 TMPO TEDC1 MRPL35
SLC25A28 SPAG7 CCSER2 MBD1 RPS4X SALL2 BLM OSBP WASHC1 HEXIM1 THOP1 SLU7 TEDC2 ACOT4 MPP2 LTV1 RHOBTB1 NOL6 TANC2 FASTKD5 DIPK1B MFN2 GLCE TBC1D2 MCM7
CREBBP MED11 EIF3L EFNA1 AP5Z1 XRN2 USP35 NSDHL RECQL5 MPZL1 CNOT1 MUS81 LMNB2 JOSD2 MYO9B BCL7A DSN1 DDX3X HERC2 RSAD1 ENDOG OGA DEDD2 YWHAH CUL1
ZBED4 INO80 SF3B4 UBE2L3 ZFYVE21 RFWD3 SLC3A2 PFDN1 PLAGL2 TNS1 SUPT20H TCF7L2 CFAP20 YPEL1 RUNX2 PHIP KLHDC2 DHX57 INPP5J MIER2 PBRM1 SMCHD1 ERBIN PPP2CA WDR12
ATXN2L CDKN3 TGIF2 BCL9 TBC1D22B TOM1 CYTH2 HMGXB3 TTLL4 TTC9C GMNN CENPL NOLC1 AP1G1 ACOD1 RTL10 PPP1R37 NOB1 C6orf89 UTP4 ATG3 HMGCR NFKBIE RAB24 RBMX2
EAPP TMEM250 DLC1 MCM4 CCDC93 KHNYN PACSIN3 MRM1 IFT46 RAB8A TAB1 FLCN DOHH BIK TMEM186 ZSCAN29 CES2 ZNF496 ORC5 PNN ING4 ZNF584 PTGES2 MTMR3 NELFB
AFDN TMEM60 GTF2H2 CUEDC1 NCBP1 APH1B TP53BP2 DCPS RNF135 DGCR2 DIRAS1 DNAJA3 BAG2 CBX1 CPSF6 MRPL38 KANSL3 BRD4 SMARCA5 RUNX1 ZNF514 RNF115 SMURF1 STX7 DLAT
NSMCE4A VPS18 NACC1 PPP6R2 LRCH4 AKAP9 VPS33A CLPP SLC1A5 ZNF16 FOXF2 TRIAP1 GPN2 AHSA1 TTC23 SLC1A4 RPUSD2 SREK1 HDAC6 ARCN1 BOLA1 FDXR NUMA1 NECTIN2 LIN7B
TUT1 CASTOR1 INKA2 SEC22A HDAC2 WTAP LSG1 SIK3 MED30 C6orf47 CDCA7L NUP62 TMEM101 SNRNP40 QRICH1 TRRAP PKN1 PIGC AP1M1 CCDC71 TMEM170A NBPF1 SMARCD2 GADD45GIP1 RRP12
THAP8 SERBP1 AMMECR1L ASH2L HMX2 SHCBP1 NAIF1 FAM174C RND3 MIA3 ARHGEF2 MIGA2 POGZ SLC29A4 ITPKA PPHLN1 PCYT2 TPBG DPH5 RMND1 CLK3 OBSL1 LENG1 NDUFS4 NUDT16
TPGS1 HSDL1 BFAR ATP6V0D1 TPR MMP24 ECI1 ZKSCAN1 TP53BP1 HERPUD2 METTL5 SIPA1L1 SMIM26 ARAF PDCD11 COQ8A PSMD7 PRRX2 SLTM NIF3L1 SNN MBLAC1 ZRANB1 MDN1 PARD3
ZDHHC7 POLR3E RAB7B TMED1 KBTBD4 GOPC SBNO2 GNL1 ARHGEF7 EMC9 ARHGAP11A PRIM2 HOXC13 TAC4 PHF13 NOL11 SLC2A10 ARID5A SERTAD2 CAB39 ARHGEF40 PPP4R3A MRPS27 TRIOBP SELENOS
SRSF4 TSLIG2 DNAJC15 C1orf50 FKBP15 RAB2A ELMO2 TMCC1 TP53I3 NRBP1 PRXL2C DYRK2 CEP250 FAF1 ANKHD1-EIF4EBP3 TK2 NMT1 LMNA SYVN1 SMUG1 RIOX1 PWP2 FKBP4 ZNF326 YARS2
RCAN3 ZMIZ1 IQSEC1 HNRNPA1 WWC1 TM4SF1 GJD3 ABHD11 ARHGEF19 MSMO1 FXR1 TMEM121 RPL10L ZNF791 REEP4 PPM1D SHFL SURF2 ATXN7L3 ORMDL2 RBMXL1 RPTOR SH3RF3 DENND3 PPRC1
VEZF1 EPN2 ENKD1 RIPOR2 MAP3K12 ECSIT MPG CDC42BPA TYW2 RECQL4 RNF149 MAPK14 NFATC3 KIF7 PXMP4 CARMIL2 ABHD8 HOXB13 PMPCB NR2F2 FBXO31 ZNF205 PDE7A SACK1D ERC1
POMT1 IDI1 PHC2 WDFY3 PIP5K1A IWS1 ZNF331 NEK2 MITD1 UIMC1 EPS8L2 AUP1 FKBPL PEX11B DEPP1 TNS3 TARS2 TRMT10C BORA TMEM165 SLC8B1 C8orf58 OCEL1 RDH13 SHOC1
ZNF446 BPTF WDR5 MSH6 RIPK1 MED13 TBPL1 JADE2 VPS37B DUSP14 SPNS2 TRAK1 ORMDL3 TMEM39B SEC14L1 BTBD7 PAFAH1B3 MAGOHB DYNC1I2 CDKAL1 SLC61A1 CLPX ZNF821 SNIP1 ALPP
ATXN2 GTF3C3 TRNAU1AP MNAT1 ORC6 ZXDB BAHD1 SV2A CBX2 CDK7 DPYSL4 TOPBP1 ACOT2 TUBGCP3 DPYSL3 UPF3A EEF1A2 SNAP47 TERF2IP RNF168 MIDN TUBA3C SLC2A8 CRYBG2 TRIM58
HYAL2 CDC25A SPHK2 WDR55 UTP25 CLASRP DCAF4 SAYSD1 SH2B2 SLC27A1 MRPL37 C19orf25 BUD13 USP47 CCDC85C CDC123 ARIH2 FIZ1 NAF1 LASP1 C21orf58 MRPL21 YRDC UBA3 HSPB8
RBM28 CDIP1 ATG4B MOGAT2 TIMM29 TMEM51 CHAC1 MKLN1 NFYA PNRC2 SLC66A1 FUZ MRPS18C MYRF HOXC11 KMT2B MTG1 SETDB1 RELL2 TRAFD1 EEF1E1 ADORA2A CNOT8 PSMB1 NEDD9
ZNF747 ATP5F1A ZMYND8 PYM1 NSD1 NOA1 MTERF4 HAT1 NAA40 PRRC1 CWC25 ZDHHC5 NCF2 PML EMC8 PRIM1 PALM3 COPS2 SUPT16H SUPT7L PLIN4 ARMH3 TPRG1L ECD MEA1
CBX4 LANCL1 KDM4B DCPH1 NDUFV3 FITM2 PRKCD BCL11A KIF2A ABHD10 CCDC6 UBE2L5 ANAPC1 ATXN1L CCNQ PPP6R3 SPC25 TCEAL8 SH3PXD2A QTGAL NOL10 SLC2A3 DHRSX MAP2K7 KCTD10
SUPV3L1 COQ10A BET1L FAHD2A IFT27 TOX4 TP73 CDK9 THUMPD3 POLR3C RFXANK RFX1 ARNT2 BLOC1S2 PUS1 STRADA URGCP PKN3 MRPL54 RIMS3 TRMT6 ANKS1A TRIP13 SSBP2 SYNC
GPRC5C DDX20 TTC7A ANKRD13B AZIN1 HSD17B11 DEGS1 TGFB1I1 KLC3 KIAA0319L WDR7 NCOA3 CTR9 CLUH ABHD2 ZNF71 CRMP1 GPHN TENT4A CEBPB DDX6 SMAP2 PIP5K1C SPTLC2 EFNA3
TNK2 TLCD3A SRPK2 EIF3D RBMS1 LYSMD4 DENND5A AGFG2 NOC4L SRC TMEM184B ZNF598 ARL4D EHD1 MAP3K3 ZMYM3 MAGEH1 RNASE12 GNAI1 SPIRE2 COG2 CDC42EP5 TRIM7 CTCF ASPM
ACP6 ARMC8 DUSP15 TNIP2 FUBP1 STAM2 MRPS35 ANKRD11 NOTCH1 ATP1B1 ARL6IP1 TEKT4 CKAP2L EPHB4 PPP1R13B UBE2E2 IPPK HIP1R ABCB9 ACADS RMP64 PARS2 CALCOCO2 WDR59 ANKZF1
GNAI3 ZNF335 VPS28 DPM1 DTX3 MED28 RTKN TOM1L2 KHDRBS1 MOB3C VASH1 ZNF146 TOMM40 SNRNP35 MAPK7 OSGIN1 DHRS4 NONO ZNF394 DDIT3 HAUS5 MAGEA12 FOXK1 NCOA1 GFOD2
DLG5 CSTF2T MEN1 SEPTIN8 ZC3H14 NUP107 ACACA KAZN TBC1D13 DROSHA TSPYL1 HOXA11 SMN2 ZSCAN32 MAU2 VPS35 RPL4 SART3 MTFR2 ADORA2B ALKBH7 NDC80 PRELID3B CCS TSG101
DIS3L RNF169 RRBP1 ETAA1 MEAK7 IBA57 TMEM201 TSTD1
